Organism: Homo sapiens
Source: Enrichr library LINCS L1000 Chem Pert
Set type: genes differentially expressed after treatment with a drug or compound
Resource: https://clue.io/

Up-regulated or higher (96):
- ADAM28 (ADAM metallopeptidase domain 28)
- ADIRF (adipogenesis regulatory factor)
- AMT (aminomethyltransferase)
- ANKRD36B (ankyrin repeat domain 36B)
- ANPEP (alanyl aminopeptidase, membrane)
- ASPN (asporin)
- ATXN7 (ataxin 7)
- BCL11A (BCL11 transcription factor A)
- C7 (complement C7)
- CCL18 (C-C motif chemokine ligand 18)
- CCN2 (cellular communication network factor 2)
- CCNG2 (cyclin G2)
- CDC25B (cell division cycle 25B)
- CDC42EP3 (CDC42 effector protein 3)
- CDK19 (cyclin dependent kinase 19)
- CHN2 (chimerin 2)
- CITED2 (Cbp/p300 interacting transactivator with ED-rich tail 2)
- CLEC2B (C-type lectin domain family 2 member B)
- COLEC11 (collectin subfamily member 11)
- CXADR (CXADR cell adhesion molecule)
- DUSP4 (dual specificity phosphatase 4)
- DUSP6 (dual specificity phosphatase 6)
- DYRK3 (dual specificity tyrosine phosphorylation regulated kinase 3)
- ECHDC2 (enoyl-CoA hydratase domain containing 2)
- EDN3 (endothelin 3)
- EGR3 (early growth response 3)
- EIF4A1 (eukaryotic translation initiation factor 4A1)
- EXPH5 (exophilin 5)
- F13A1 (coagulation factor XIII A chain)
- FGF13 (fibroblast growth factor 13)
- FMOD (fibromodulin)
- FOSB (FosB proto-oncogene, AP-1 transcription factor subunit)
- FRY (FRY microtubule binding protein)
- GNAI1 (G protein subunit alpha i1)
- GPNMB (glycoprotein nmb)
- GSE1 (Gse1 coiled-coil protein)
- HGF (hepatocyte growth factor)
- HOXB2 (homeobox B2)
- HPGD (15-hydroxyprostaglandin dehydrogenase)
- IRS2 (insulin receptor substrate 2)
- KIZ (kizuna centrosomal protein)
- KRT18 (keratin 18)
- LDLR (low density lipoprotein receptor)
- LETMD1 (LETM1 domain containing 1)
- LGR4 (leucine rich repeat containing G protein-coupled receptor 4)
- LMO3 (LIM domain only 3)
- LOC100272216
- LOC100505650
- LPAR6 (lysophosphatidic acid receptor 6)
- LXN (latexin)
- MAFF (MAF bZIP transcription factor F)
- MAOA (monoamine oxidase A)
- ME3 (malic enzyme 3)
- MFGE8 (milk fat globule EGF and factor V/VIII domain containing)
- MIR22HG (MIR22 host gene)
- MXRA5 (matrix remodeling associated 5)
- MXRA7 (matrix remodeling associated 7)
- N4BP2L1 (NEDD4 binding protein 2 like 1)
- N4BP2L2 (NEDD4 binding protein 2 like 2)
- NPIPB3 (nuclear pore complex interacting protein family member B3)
- NPTX2 (neuronal pentraxin 2)
- NR4A2 (nuclear receptor subfamily 4 group A member 2)
- NR4A3 (nuclear receptor subfamily 4 group A member 3)
- NT5E (5'-nucleotidase ecto)
- P4HTM (prolyl 4-hydroxylase, transmembrane)
- PERP (p53 apoptosis effector related to PMP22)
- PLA2G2A (phospholipase A2 group IIA)
- PNRC1 (proline rich nuclear receptor coactivator 1)
- PRKAR2B (protein kinase cAMP-dependent type II regulatory subunit beta)
- PTPRO (protein tyrosine phosphatase receptor type O)
- RALGDS (ral guanine nucleotide dissociation stimulator)
- RAMP1 (receptor activity modifying protein 1)
- RARRES2 (retinoic acid receptor responder 2)
- RBP1 (retinol binding protein 1)
- SELENOP (selenoprotein P)
- SERPINF1 (serpin family F member 1)
- SKAP1 (src kinase associated phosphoprotein 1)
- SPON1 (spondin 1)
- SPON2 (spondin 2)
- ST18 (ST18 C2H2C-type zinc finger transcription factor)
- ST6GAL1 (ST6 beta-galactoside alpha-2,6-sialyltransferase 1)
- STAP2 (signal transducing adaptor family member 2)
- STAR (steroidogenic acute regulatory protein)
- STON1 (stonin 1)
- TBC1D8 (TBC1 domain family member 8)
- TCF7L2 (transcription factor 7 like 2)
- TFAP2C (transcription factor AP-2 gamma)
- TPP1 (tripeptidyl peptidase 1)
- TSPAN5 (tetraspanin 5)
- VCAN (versican)
- VNN1 (vanin 1)
- ZDHHC11 (zDHHC palmitoyltransferase 11)
- ZNF277 (zinc finger protein 277)
- ZNF292 (zinc finger protein 292)
- ZNF331 (zinc finger protein 331)
- ZNF83 (zinc finger protein 83)

Down-regulated or lower (83):
AK4 AKR1C2 BCAT1 BNIP3 CALML5 CAPN6 CCND3 CCNE2 CD24 CDC6 CENPU CKAP4 CLIC3 CLU COL5A1 CRISP3 CTPS1 CXCL10 CXCL11 CYP1B1 DDIT4 DTL EIF4EBP1 EIF5A ENO1
GALE GARS1 GBP1 GINS2 GSTM3 HAT1 IARS1 IFI44L IGKC IGL JCHAIN KRT14 LYZ MCM10 MCM2 MCM3 MLLT11 MTHFD2 MYBL2 MYCBP NEFL NET1 NME1 OAS3 P4HA2
PAICS PBK PCLAF PCNA PEX11A PGAM1 PGD PGK1 PHGDH PLOD2 PNP PRDX1 PSAT1 PSPH RFC2 RRM2 SCGB2A2 SLC16A3 SLC1A4 SLC39A6 SLPI SNRNP25 SOAT1 TCN1 TFRC
TRIM16 TUBA4A TUBG1 TYMS UCHL1 USP1 WARS1 YARS1

Gene set: LJP006 HS578T 24H-PI-103-0.37
